Set: CPC002 HA1E 6H-guggulsterone-10.0
Species: Homo sapiens
Database: Enrichr library LINCS L1000 Chem Pert
Set type: genes differentially expressed after treatment with a drug or compound
Resource: https://clue.io/

Up-regulated or higher (50):
- NOTCH1 (notch receptor 1)
- PATJ (PATJ crumbs cell polarity complex component)
- POLD4 (DNA polymerase delta 4, accessory subunit)
- PKLR (pyruvate kinase L/R)
- SMC1A (structural maintenance of chromosomes 1A)
- CEP97 (centrosomal protein 97)
- CEP76 (centrosomal protein 76)
- NPM1 (nucleophosmin 1)
- ITSN1 (intersectin 1)
- FTSJ1 (FtsJ RNA 2'-O-methyltransferase 1)
- CEP170 (centrosomal protein 170)
- NR2F6 (nuclear receptor subfamily 2 group F member 6)
- ANK1 (ankyrin 1)
- TADA3 (transcriptional adaptor 3)
- DCAF11 (DDB1 and CUL4 associated factor 11)
- NR4A3 (nuclear receptor subfamily 4 group A member 3)
- CIZ1 (CDKN1A interacting zinc finger protein 1)
- PRY (PTPN13 like Y-linked)
- PRAF2 (PRA1 domain family member 2)
- ST3GAL6 (ST3 beta-galactoside alpha-2,3-sialyltransferase 6)
- PTK2B (protein tyrosine kinase 2 beta)
- RELB (RELB proto-oncogene, NF-kB subunit)
- CDHR1 (cadherin related family member 1)
- PMPCA (peptidase, mitochondrial processing subunit alpha)
- TANK (TRAF family member associated NFKB activator)
- KHDRBS3 (KH RNA binding domain containing, signal transduction associated 3)
- HTR3A (5-hydroxytryptamine receptor 3A)
- PPP1R12B (protein phosphatase 1 regulatory subunit 12B)
- C12orf43 (chromosome 12 open reading frame 43)
- CRYGC (crystallin gamma C)
- GAPDH (glyceraldehyde-3-phosphate dehydrogenase)
- EVI5 (ecotropic viral integration site 5)
- PNLIPRP2 (pancreatic lipase related protein 2 (gene/pseudogene))
- ASPH (aspartate beta-hydroxylase)
- SYNGR3 (synaptogyrin 3)
- CLTA (clathrin light chain A)
- KANSL1L (KAT8 regulatory NSL complex subunit 1 like)
- CGRRF1 (cell growth regulator with ring finger domain 1)
- CMAS (cytidine monophosphate N-acetylneuraminic acid synthetase)
- EP300 (EP300 lysine acetyltransferase)
- LSM14A (LSM14A mRNA processing body assembly factor)
- ASPHD1 (aspartate beta-hydroxylase domain containing 1)
- KAT7 (lysine acetyltransferase 7)
- MARS1 (methionyl-tRNA synthetase 1)
- SIGLEC8 (sialic acid binding Ig like lectin 8)
- NR3C1 (nuclear receptor subfamily 3 group C member 1)
- ALDOB (aldolase, fructose-bisphosphate B)
- C2orf68 (chromosome 2 open reading frame 68)
- NAXD (NAD(P)HX dehydratase)
- ITGB3 (integrin subunit beta 3)

Down-regulated or lower (48):
ABCE1, ACTG1, AKR1C1, ALDH9A1, ALDOA, APIP, APMAP, ARHGAP25, ARL2BP, ARMH3, ASMT, ATG3, B4GALT3, BABAM2, BEX4, CACNB1, CCDC59, CDC14B, CDH4, CLDN18, CLEC1B, CLN3, DSC3, DTNA, EFCAB11,
ENPP1, EPAS1, EPCAM, GLP2R, H2BC8, HAVCR1, HLA-DRA, HPCAL4, KIR3DL1, OXA1L, PLSCR4, PLXNC1, PSMD9, RMC1, SLC19A4P, TMCO1, TNFRSF4, TPD52L2, XBP1, ZNF783, ZNF79, ZNHIT2, ZNHIT6
